Organism: Homo sapiens
Source: Enrichr library LINCS L1000 Chem Pert
Set type: genes differentially expressed after treatment with a drug or compound
Resource: https://clue.io/

Up-regulated or higher (66):
ACKR4, ACTB, ADAM28, AKT1, ALOX5AP, ANKRA2, ANKRD12, APOBEC3G, APOE, ASIC2, ATP5MJ, BABAM2, BMP3, C1QB, CAPRIN1, CCDC144A, CCKAR, CCNA2, CCR3, CD53, CD55, CD81, CDKN2D, CEP68, CEP85,
CETN1, CLEC4A, CLN3, CLU, COL6A3, DACT1, DPM3, EDEM3, EI24, ENSA, FAM53C, GGCX, GPER1, GPR22, GTF2E2, HEG1, HEMK1, KCNK1, LMO4, LOC100505650, LYRM1, MALT1, MIA2, MYLK, NALF2,
NRF1, NUDCD3, PKP3, PLS1, PPARG, PPIL2, PTK2B, RARB, RENBP, SBSPON, STK10, SYNGR3, TAF1A, TMCO1, ZNF79, ZSWIM1

Down-regulated or lower (30):
ANGPT2, AOX1, ATP2C1, ATP6V1D, ATP6V1E1, BATF, BEX4, CBFA2T2, CD320, CDK2, CRK, CRYBB1, DNAJC9, DSG2, FUT9, GDI2, GLOD4, HLA-DRA, HLF, ITGA2B, KIR3DL1, KPNA6, MAPK9, ME2, NHLRC2,
NR2E3, OXCT1, PCLAF, RPL39L, SGF29

Gene set: CPC008 VCAP 24H-ncgc00185090-03-10.0
